Set: A549_SNS-314 Mesylate_10µM_24h
Species: Homo sapiens
Database: Harmonizome dataset Sci-Plex Drug Perturbation Signatures
Description: SNS-314 Mesylate 10µM perturbation in A549 cell line at 24h timepoint (Sci-Plex)
Set type: drug perturbation
Association: gene-drug perturbation associations by differential expression of gene following drug perturbation
Measurement: gene expression by RNA-seq

Increased expression (500):
KRT81, MUC5AC, CEACAM6, SLC12A2, IMMP2L, MDM2, ALDH3A1, PAPPA, KRT18, ITGB4, AGR2, ALDH1A1, ACTN4, ASPH, SYT1, KRT8, IGFBP4, PRKCA, ABCC3, FLNB, CYP24A1, ITGA3, GLG1, ADGRG6, BCAS3,
KRT7, LGR4, CACNA2D1, NPAS2, THSD4, RORA, UBL4A, MUC5B, SLC7A11, SPTBN1, PTPRM, LPGAT1, TM7SF3, TRIP12, MORC4, GABRB3, COL5A2, AHNAK2, DENND5B, CACNA1D, TMSB10, MPRIP, PPP3CA, SLC38A1, MAP1B,
MAML3, KRT19, GRAMD1B, MYOF, RPL19, RFX3, ITGB1, ANKRD11, ZFHX3, ALCAM, ATP2B1, ZFP36L1, GPCPD1, PON2, PHF14, METTL15, MACF1, PLCE1, ITGB5, POTEF, HUWE1, TCF7L2, PDIA6, LRP10, KDELR1,
PRKD2, COL4A5, ACTG1, KIRREL3, GAPDH, CDC42BPB, FLNA, PSMC4, ST3GAL5, ACYP2, CNTNAP3B, SH3KBP1, MYO1E, ITGA6, PCNX2, RPS2, TNS4, TTC28, PDE4B, MMAB, CDC42BPA, NCEH1, IGFBP3, HIPK2, RERE,
GART, SIDT1, RACK1, PCYOX1, ERCC6L2, MDH2, USP8, PBX1, BSG, RNF145, ATP5F1B, CAPNS1, ECE1, COL4A6, RPLP0, TNFAIP8, AARS1, CST3, RPL13A, COX4I1, POLR2L, ARMH1, LRMDA, ARB2A, RPS5,
LPP, ZNF652, RAD51B, S100A6, RPS29, PKN2, HSP90B1, PFN1, MON2, DGKG, P4HB, WDFY3, SPICE1, MED13L, DKK1, ITGA2, FNDC3B, PPDPF, RTN4, HRNR, CFAP44, DSCAM, ACTR2, SIL1, CLU,
ST6GAL2, GSK3B, UGGT1, RPS24, ASCC1, DOCK5, MED13, SUMF1, CD81, NLK, RBMS1, RPS8, ZBTB38, RIN2, RPL37A, RPS4X, SH3PXD2A, IGSF11, NT5C2, PLD3, PSAT1, ARHGAP26, SLIT3, EBF1, WDR72,
SET, DCBLD2, ARL4C, N4BP2L2, RPS7, FAM13A, CKAP4, HMBOX1, MBD5, FAM107B, PITPNC1, DDB2, ANKIB1, CCDC6, GPHN, AMOTL1, ABTB3, SLC33A1, MAGI2, ITPRID2, BCL2L1, YIPF4, TMEM106B, SYCP2, RPS27L,
ASCC3, SPATS2L, NRP2, RPL12, HMGA1, RBMX, IRF2BP2, SMYD3, RPN2, SGPP1, NSMAF, TNFRSF10A, PCED1B, TMEM230, MYO6, TMED3, ERC2, UBE2H, UCHL1, NEBL, CREB1, CRADD, YARS1, ZNF618, YWHAB,
NARS1, UNC13A, FN1, NPRL3, NFE2L1, SMOX, EIF3H, RPL4, DHRS3, GALNT1, HLTF, TFB1M, SNX17, EGFR, HSD17B12, RPL3, PYGB, PREPL, P3H4, COPB2, XIAP, PRKX, LRCH1, ITGAV, DHX36,
JAK1, HNRNPH1, ST3GAL1, DNASE2, MED29, XPC, AKR1C3, SLFN5, PIAS1, MARCKS, PRXL2A, BRWD3, CLINT1, ECPAS, WWC1, ANKRD30A, NAP1L1, SLC9A7, TUFM, ARHGEF2, RAB14, ETV6, TGFBR2, BLTP1, KDSR,
H3-3B, PPFIBP1, FDXR, TNFSF15, COPA, TECPR2, RPL35, RPS15, AP1S3, CDPF1, MAN2A1, BCAR3, MAP2K5, SDC1, RPL30, NRP1, TSPAN14, RHOBTB1, RPS11, YIPF5, PIGL, MTHFD2, SRPK2, ALDH3B1, S100A4,
MOB1A, ROCK1, PPP4R3A, CPSF1, UBE2E2, VPS25, GRINA, U2SURP, ANAPC16, ANXA7, PI4KB, TIAM2, TAF2, TRAPPC9, NBDY, PYCR1, LRRFIP1, ZC3H18, KIF3B, CD63, TSR1, IARS1, COG5, PRICKLE1, USP4,
LAMA5, SMURF1, URI1, RCN1, ACTR1A, SOCS5, SEC63, GPS1, CCNI, PRNP, B4GALT5, KAT6A, MCTP1, SLK, BDP1, TP53I3, RPLP1, TRIB3, SLX4IP, CCNYL1, TEX9, GNG12, G6PC3, SENP6, VPS13A,
EVI5, SYNGAP1, ATG7, PRDX5, WWC3, MYO18A, IFT81, TARS1, RPS27A, GSTP1, RFX2, CHD9, CLHC1, EHD2, COX6B1, MRRF, GDNF, SNAP25, DNMBP, TRIM66, MSANTD2, XPR1, PTOV1, MMP28, VEZT,
LYPLA1, THSD7A, EPRS1, HEXA, AP3B1, GIPC1, ROBO1, LDHB, NUCB2, TNFAIP2, BAX, ZNF496, WNT7B, PPP1R9A, SEMA3C, ATP1A4, MTMR14, BRD10, SLC30A7, SENP7, TCERG1, GSN, AHCTF1, FCGBP, AGPAT3,
DDOST, PTPN9, DPP9, PUM1, TMBIM6, VGLL3, TCF7L1, SOCS6, NGLY1, TMEM248, CLMN, MPZL1, FBXW11, LAMP2, TMBIM4, DMXL2, ITPK1, PA2G4, DNHD1, CCT7, USP3, NT5DC3, ZKSCAN1, ITPRIPL2, PLEKHA5,
JUP, APTX, SSR1, HEATR5A, ERCC4, CEMIP, SLC35F3, ST8SIA4, MAP2K1, GINM1, RPL39, HERPUD1, EXPH5, TBL1X, CCDC68, CCDC7, ETV4, LRP6, GNPTAB, CDK13, KIAA1217, CSGALNACT1, BUD23, PXDN, HOXB3,
CATSPERB, TOB2, CCT3, TPRG1, FKBP14, TPD52L1, LDAH, ZYG11B, PRSS23, FLYWCH1, ASTN2, SIRT2, TP63, MTMR3, MTR, ZFR, ECI1, LIMCH1, CADPS2, SCRN1, ZNF280D, CLYBL, CCPG1, GRB10, CUEDC2,
DSG2, RBM20, NDUFAF6, CTNNA1, DOCK4, PLCD3, UBA6, RHOC, TRIM33, RBMS2, VPS45, PLS1, PDZD8, SLC16A3, SKIC3, ACER3, TOM1L2, CEP85L, SLC25A12, RFLNB, RNF216, MYO9A, LAMTOR2, NRCAM, SSRP1

Decreased expression (500):
TXNRD1, FTL, PTGR1, CA12, AKR1C1, RHPN2, CNTN1, SQSTM1, RAB10, ABCC2, MTUS1, WWOX, PDE4D, JMJD1C, ZBTB20, CUX1, GRAMD1A, CENPF, MKI67, SLC7A5, MAP7, PARD3, UGDH, AKR1C2, CYRIB,
CPLX2, ABCC1, EZR, BICC1, HSP90AA1, CTSD, KANSL1, ASPM, BRIP1, ACACA, AGFG1, DAPK1, BMPR1B, BRCA1, TM4SF20, SFTPA2, PPP6R3, ABCC4, TBC1D8, TACC2, GEN1, EHBP1, ANKRD17, ARHGEF28, ANXA1,
CLIP2, PDE10A, AOPEP, ZNF609, XPO1, SYNE2, AKR1B10, DIAPH3, STX8, RBM6, ZNRF3, RASAL2, PDE3A, EGLN1, SIK3, PMEPA1, GSR, DSTN, STAT3, CP, ANXA2, TPM4, PCDHB16, NR4A1, FGB,
NFE2L2, BAZ1B, KTN1, TNPO1, MCU, CELF1, TOP2A, HIP1, GCLM, RHEB, MAGI3, POLR1A, PTPRK, RPS16, TPX2, ZCCHC7, RBL1, XRCC5, LARP4B, TMEM41B, ERRFI1, PLCB1, ELF3, PDXK, SMARCC1,
ENO1, ROCK2, CD44, TRIM37, SERPINE1, LDLR, CMTM8, AKAP13, JPT1, MIS18BP1, MYO19, CMIP, MPHOSPH9, PATJ, TMPO, PER2, ATAD2, PTBP3, NUMB, RNF213, PLOD2, SIPA1L3, CHD4, ARHGAP11B, RNF19A,
FAF1, SMIM44, SREBF2, DENND4C, FOSL1, KIF18B, NAA25, PKM, CRK, METTL16, YWHAG, CORO1C, GCNT2, KPNB1, LAMB1, HMGCS1, FANCI, TMOD3, PBX3, POLR2A, AVPI1, ZSWIM6, LOC112694756, EXOC6B, LRIF1,
TP53, ARIH1, NAMPT, MRTFB, AGAP1, CEP128, WWTR1, OGA, PARD3B, LIMS1, BAIAP2L1, NCAPG2, NCOA1, PDCD11, SHCBP1, SPPL2A, XRN2, CDC27, NT5C3A, SOS1, NVL, QRICH1, DYNC1H1, LAMC1, IMMT,
NSD2, YWHAE, SMAD2, PLEKHH2, PRPF8, FOXK2, CCND1, IQCB1, FLVCR1, RIOK3, VDAC2, KIF4A, CLTC, LMNA, PUM2, ZNF638, PRKCE, PACS1, MELK, COA1, TOPBP1, STIL, CLDN2, GMDS, PHACTR2,
LITAF, DGKD, SMG6, CLASP1, SYAP1, SPECC1, POLK, FANCA, FGA, TAOK3, SCN9A, NR2F2, WDR62, FTO, DENND1A, RNF43, PHLPP2, OLA1, SHLD2, DST, UHRF2, PACSIN2, VCL, UBAP2, TOP6BL,
SESTD1, FAM193A, PRKDC, ATAD5, RFWD3, PRIM2, RTN3, BIRC6, ETF1, MEGF9, ARHGAP21, SETBP1, TNPO3, TXN2, CYSTM1, BLTP2, NAP1L4, SPATS2, PIR, HACD3, DGKH, CEP89, TANC2, WDHD1, MPG,
CDC42SE2, NIPBL, SHANK2, RAP1GDS1, TEAD4, TAF15, UNC13B, TBC1D14, LANCL1, VCP, MGLL, PLA2G4A, SRBD1, TPR, FBXL20, PTPRF, STT3B, AVEN, RUSC2, ATP13A3, SMC4, GNAQ, CBFA2T2, NR6A1, GBE1,
DAG1, NINL, ZNF644, ABHD2, PALLD, USP9X, BICD1, EPHX1, PRR11, MAP4, BMP6, FOXA2, GTF2I, SPAG9, ATP1B1, NFATC2IP, TUBA1B, PKP4, TRAM1, EEF2, MGST1, BRI3BP, GLS2, RBPMS, MAP2K7,
ANLN, MCM8, ADAM9, BPTF, SKIL, SERINC5, SMIM14, HS2ST1, POU2F1, ANKRD44, PNPT1, ZNF367, FBXL17, MSH2, BTBD7, PCSK5, TIMELESS, DUSP5, SYNRG, HSPB1, DIAPH1, CHORDC1, ASXL2, PAK4, NEDD4L,
CHCHD3, HP1BP3, KNTC1, PCBP2, RAPGEF2, ITFG2, NTRK3, KNL1, WDR44, RPN1, FAF2, ECT2, MYO10, GSPT1, PLPP1, PARPBP, USP36, KIAA0319, PHACTR4, AHI1, CDC25C, MORF4L1, KIF11, BCAS1, DEK,
EREG, EPN2, IRS2, SUPT16H, FADS2, CRIM1, FGFR1, GPR135, PM20D1, RAPGEF1, KMT2E, ATAD2B, CDK5RAP2, RBM23, POLA1, TBL1XR1, NUP160, HERC4, LIPH, THADA, ANKRD27, MISP, OSBPL9, TRPM7, ENOSF1,
RSPO3, VRK2, SMG1, UBE2E1, DSPP, ADIPOR2, PDPR, PTBP2, UBE2Z, LRIG1, RAD18, STIM1, CEP112, GPC6, KPNA6, CAMKMT, ZDHHC17, IPO7, IPO9, TTC19, SPG7, QSER1, CLPTM1, ARID1B, FANCL,
TBC1D17, SINHCAF, MAP3K20, SETD5, CCDC57, CTNNB1, CSE1L, XRCC4, FBXL18, USP53, HNRNPU, FARSB, HADHA, PRPF3, PSD3, MAU2, EPC2, NACC1, RNF13, KDM3B, SMC1A, SKA2, CLASP2, MAP3K3, PLAUR,
PHLPP1, MCM4, BICDL1, PDXDC1, SMC6, PPP2R3C, WDR20, SRRM2, NEB, BMPR1A, RBM47, TPST1, IRF3, EEIG1, PITPNB, TRIO, RAD21, VRK3, DNA2, LRP8, ZSWIM5, ELMO1, ELOVL5, PEAK1, GRID1,
HNRNPC, TMEM87A, CNKSR3, MALT1, INTS7, EPAS1, HNRNPM, MAP3K14, PTGES3, PLS3, KIF14, REL, HIBADH, EEF1D, KSR1, ZMIZ1, DBF4B, SLC22A23, ADAM17, RPAP3, KIAA0232, WASL, ZSWIM7, SNRNP200, BIRC5,
SRFBP1, NCOA6, MYH9, BCLAF1, SCAPER, CENPK, UBE2R2, CSNK1D, PRIM1, CENPE, MLH1, PFKFB3, DYRK1A, DDX46, CMC2, UBE4A, YTHDC1, PPFIA1, RECQL, MAP4K5, AQR, PRKCSH, CELSR1, FDPS, KIAA0930
